Organism: Homo sapiens
Source: Harmonizome dataset Tahoe Therapeutics Tahoe 100M Perturbation Atlas
Set type: drug perturbation
Association: gene-drug perturbation associations by differential expression of gene following drug perturbation
Measurement: gene expression by RNA-seq

Increased expression (100):
- IGF2 (insulin like growth factor 2)
- PLCB1 (phospholipase C beta 1)
- SERPINA1 (serpin family A member 1)
- SAMD4A (sterile alpha motif domain containing 4A)
- FN1 (fibronectin 1)
- APOB (apolipoprotein B)
- PDLIM5 (PDZ and LIM domain 5)
- ATXN1 (ataxin 1)
- ITGAV (integrin subunit alpha V)
- LRRTM4 (leucine rich repeat transmembrane neuronal 4)
- MACF1 (microtubule actin crosslinking factor 1)
- CPEB4 (cytoplasmic polyadenylation element binding protein 4)
- DOCK4 (dedicator of cytokinesis 4)
- DCBLD2 (discoidin, CUB and LCCL domain containing 2)
- LRMDA (leucine rich melanocyte differentiation associated)
- SPATS2L (spermatogenesis associated serine rich 2 like)
- PTPRN2 (protein tyrosine phosphatase receptor type N2)
- DSPP (dentin sialophosphoprotein)
- ITPR2 (inositol 1,4,5-trisphosphate receptor type 2)
- VCL (vinculin)
- FMNL2 (formin like 2)
- ITGA2 (integrin subunit alpha 2)
- SVIL (supervillin)
- ADGRG6 (adhesion G protein-coupled receptor G6)
- MAML2 (mastermind like transcriptional coactivator 2)
- DLC1 (DLC1 Rho GTPase activating protein)
- PTCHD4 (patched domain containing 4)
- AFDN (afadin, adherens junction formation factor)
- ANKRD1 (ankyrin repeat domain 1)
- GMDS (GDP-mannose 4,6-dehydratase)
- SORBS1 (sorbin and SH3 domain containing 1)
- MALT1 (MALT1 paracaspase)
- SNTB1 (syntrophin beta 1)
- PLIN2 (perilipin 2)
- PKP4 (plakophilin 4)
- PAWR (pro-apoptotic WT1 regulator)
- NRIP1 (nuclear receptor interacting protein 1)
- DST (dystonin)
- UACA (uveal autoantigen with coiled-coil domains and ankyrin repeats)
- MBNL2 (muscleblind like splicing regulator 2)
- ASAP2 (ArfGAP with SH3 domain, ankyrin repeat and PH domain 2)
- GFPT1 (glutamine--fructose-6-phosphate transaminase 1)
- CRIM1 (cysteine rich transmembrane BMP regulator 1)
- LMCD1 (LIM and cysteine rich domains 1)
- ROCK2 (Rho associated coiled-coil containing protein kinase 2)
- OSBPL3 (oxysterol binding protein like 3)
- SH3RF1 (SH3 domain containing ring finger 1)
- ARHGAP18 (Rho GTPase activating protein 18)
- MBNL3 (muscleblind like splicing regulator 3)
- ESYT2 (extended synaptotagmin 2)
- GLS2 (glutaminase 2)
- TBC1D22A (TBC1 domain family member 22A)
- RUNX1 (RUNX family transcription factor 1)
- ABCC2 (ATP binding cassette subfamily C member 2)
- FRMD5 (FERM domain containing 5)
- EEPD1 (endonuclease/exonuclease/phosphatase family domain containing 1)
- SMAD3 (SMAD family member 3)
- IBTK (inhibitor of Bruton tyrosine kinase)
- LIMS1 (LIM zinc finger domain containing 1)
- NKD1 (NKD inhibitor of Wnt signaling pathway 1)
- ARHGAP9 (Rho GTPase activating protein 9)
- SEC31A (SEC31 homolog A, COPII component)
- DCBLD1 (discoidin, CUB and LCCL domain containing 1)
- LGR5 (leucine rich repeat containing G protein-coupled receptor 5)
- ITCH (itchy E3 ubiquitin protein ligase)
- ITGB5 (integrin subunit beta 5)
- UBR4 (ubiquitin protein ligase E3 component n-recognin 4)
- WDFY2 (WD repeat and FYVE domain containing 2)
- CNKSR3 (CNKSR family member 3)
- SLC4A7 (solute carrier family 4 member 7)
- IMMP2L (inner mitochondrial membrane peptidase subunit 2)
- FAM107B (family with sequence similarity 107 member B)
- EPS8 (EGFR pathway substrate 8, signaling adaptor)
- SLC41A2 (solute carrier family 41 member 2)
- RNF19A (ring finger protein 19A, RBR E3 ubiquitin protein ligase)
- MYH9 (myosin heavy chain 9)
- ZBTB20 (zinc finger and BTB domain containing 20)
- PTPRM (protein tyrosine phosphatase receptor type M)
- OSBPL8 (oxysterol binding protein like 8)
- DAAM1 (dishevelled associated activator of morphogenesis 1)
- PDGFB (platelet derived growth factor subunit B)
- ABLIM1 (actin binding LIM protein 1)
- AHR (aryl hydrocarbon receptor)
- IGF1R (insulin like growth factor 1 receptor)
- RBM25 (RNA binding motif protein 25)
- SEC24D (SEC24 homolog D, COPII component)
- STRN3 (striatin 3)
- UGGT1 (UDP-glucose glycoprotein glucosyltransferase 1)
- FNDC3B (fibronectin type III domain containing 3B)
- PEG10 (paternally expressed 10)
- ARHGEF28 (Rho guanine nucleotide exchange factor 28)
- PLAC8 (placenta associated 8)
- GAREM1 (GRB2 associated regulator of MAPK1 subtype 1)
- OSBPL10 (oxysterol binding protein like 10)
- TTC3 (tetratricopeptide repeat domain 3)
- SLC2A3 (solute carrier family 2 member 3)
- ARHGAP5 (Rho GTPase activating protein 5)
- ERLEC1 (endoplasmic reticulum lectin 1)
- NHSL1 (NHS like 1)
- SRRM1 (serine and arginine repetitive matrix 1)

Decreased expression (100):
RPL37A GPC6 RPS6 SERPINA3 AHSG RPS8 APOA2 GAPDH RPL31 RPL35A RPS12 RPL23 TPT1 RPS3 SLC38A2 TF STAT1 PTMA RPS29 RPS24 RPL34 DTNA RPS27A RPL11 NDRG1
RPS13 HSPD1 MT2A RPS19 CP PLOD2 GNAS RPLP1 RPL5 FTL ENO1 EIF1 SP100 RPS14 RPL26 AGAP1 RPL37 RPS17 TMSB10 VEGFA APOE RPL7A APOA1 TIMP1 IGFBP1
HSPH1 RPL9 RPS25 ETFB RACK1 EIF2AK2 B2M SERPINE1 RIGI RPS11 AMBP RPLP2 RBPJ RPS10 RPS27 ANKRD10 DNAJB1 TOMM20 RPS23 RNF213 PKM DNAJA1 PCBP2 EEF2 RBCK1
PCCA RPS21 ROBO1 PITPNC1 ARHGAP21 IFITM1 NAP1L1 HSP90AB1 RPL15 RPL30 RPL38 S100P GBE1 SESTD1 TPM4 SPSB1 PARD3 RPS20 TM4SF1 PTTG1IP PARP14 FXR1 IFI6 NACA HSPA1A

Gene list: Tofacitinib_HepG2/C3A
Tofacitinib perturbation in HepG2/C3A cell line (Tahoe Therapeutics)
